Gene list: harpagoside-4981
Species: Homo sapiens
Database: Harmonizome dataset CMAP Signatures of Differentially Expressed Genes for Small Molecules
Set type: small molecule perturbation
Association: gene-small molecule associations by differential expression of gene following small molecule perturbation
Measurement: gene expression by microarray

Increased expression (99):
ONECUT1, CACNB2, FGFR4, IL5RA, DDIT3, SFI1, ZNF783, APOLD1, HS3ST3A1, HGD, RPL10L, PGR, SIDT2, UNC93B1, TIMP3, HOMER3, STX7, ZNF3, JHY, TRMT61A, DLK2, NDRG2, SLC67A1-AS, FCMR, IDS,
OLFML2A, GPER1, EPOR, EPHA1, IKZF1, LARP6, THAP3, CLDN11, SAYSD1, FMO5, NPM3, PIK3CD, NFIB, SLC35D2, TNFAIP1, TPSG1, ARTN, TBX5, GRM1, MAL, ATP2A3, ADARB1, ZER1, RUSF1, RRP12,
RGL1, DUSP8, ZC3H7B, SCN10A, KMT2A, MAPK7, RBM19, HOXB3, ZNF771, NF2, BAZ2A, NLE1, RNF122, KATNB1, APBA2, ITGB7, TLR5, PPP1R14D, PLEKHO2, ATG10, PIK3IP1, TNFSF9, B9D1, AMPD1, ING2,
CUL7, KCNH2, ARHGAP33, MAP4K2, GJB3, CD82, TRDMT1, HOXC8, UBE2J1, ASPH, FBLN1, ZNF609, SLC7A8, CEP41, CAMK1, SLC35E2A, TPMT, SMC4, MXD3, SLC16A3, TRPM2, GPR137, ZEB1, ARNT

Decreased expression (97):
- ZBTB38 (zinc finger and BTB domain containing 38)
- ZNF639 (zinc finger protein 639)
- XYLT1 (xylosyltransferase 1)
- OSMR (oncostatin M receptor)
- NRGN (neurogranin)
- EPPK1 (epiplakin 1)
- SLC9A8 (solute carrier family 9 member A8)
- R3HCC1L (R3H domain and coiled-coil containing 1 like)
- SLC47A1 (solute carrier family 47 member 1)
- PRSS16 (serine protease 16)
- ZC3H3 (zinc finger CCCH-type containing 3)
- SCGB2A2 (secretoglobin family 2A member 2)
- HEMK2 (HemK methyltransferase 2, ETF1 glutamine and histone H4 lysine)
- POM121 (POM121 transmembrane nucleoporin)
- HOXA4 (homeobox A4)
- ZNF862 (zinc finger protein 862)
- STRN (striatin)
- ROM1 (retinal outer segment membrane protein 1)
- APOD (apolipoprotein D)
- TRIM16 (tripartite motif containing 16)
- TRAIP (TRAF interacting protein)
- PRRG4 (proline rich and Gla domain 4)
- ARID3B (AT-rich interaction domain 3B)
- FER (FER tyrosine kinase)
- IFT140 (intraflagellar transport 140)
- RLN1 (relaxin 1)
- DVL1 (dishevelled segment polarity protein 1)
- TRIM21 (tripartite motif containing 21)
- MAP3K8 (mitogen-activated protein kinase kinase kinase 8)
- TMEM212 (transmembrane protein 212)
- ALPK1 (alpha kinase 1)
- B3GALT4 (beta-1,3-galactosyltransferase 4)
- FBXW7 (F-box and WD repeat domain containing 7)
- ITPKB (inositol-trisphosphate 3-kinase B)
- CDKAL1 (CDKAL1 threonylcarbamoyladenosine tRNA methylthiotransferase)
- GPR157 (G protein-coupled receptor 157)
- KIZ (kizuna centrosomal protein)
- ABHD17B (abhydrolase domain containing 17B, depalmitoylase)
- PREX2 (phosphatidylinositol-3,4,5-trisphosphate dependent Rac exchange factor 2)
- ZNF574 (zinc finger protein 574)
- ULBP2 (UL16 binding protein 2)
- CENPC (centromere protein C)
- WFDC2 (WAP four-disulfide core domain 2)
- ARHGDIB (Rho GDP dissociation inhibitor beta)
- TAB1 (TGF-beta activated kinase 1 (MAP3K7) binding protein 1)
- AFF4 (ALF transcription elongation factor 4)
- MBIP (MAP3K12 binding inhibitory protein 1)
- FLT4 (fms related receptor tyrosine kinase 4)
- FRMD1 (FERM domain containing 1)
- NPIPB3 (nuclear pore complex interacting protein family member B3)
- GTF3C5 (general transcription factor IIIC subunit 5)
- STEAP1 (STEAP family member 1)
- CTNNBIP1 (catenin beta interacting protein 1)
- PRICKLE3 (prickle planar cell polarity protein 3)
- FANCE (FA complementation group E)
- NPTX1 (neuronal pentraxin 1)
- SOWAHC (sosondowah ankyrin repeat domain family member C)
- TAOK1 (TAO kinase 1)
- DFFB (DNA fragmentation factor subunit beta)
- ALOX15 (arachidonate 15-lipoxygenase)
- GINS4 (GINS complex subunit 4)
- PAFAH2 (platelet activating factor acetylhydrolase 2)
- RPAP1 (RNA polymerase II associated protein 1)
- SNHG20 (small nucleolar RNA host gene 20)
- IRAK4 (interleukin 1 receptor associated kinase 4)
- ZNF324 (zinc finger protein 324)
- SLIT2 (slit guidance ligand 2)
- SUPT3H (SPT3 homolog, SAGA and STAGA complex component)
- SREK1IP1 (SREK1 interacting protein 1)
- ZNF329 (zinc finger protein 329)
- ZNF652 (zinc finger protein 652)
- ZNF442 (zinc finger protein 442)
- FILIP1L (filamin A interacting protein 1 like)
- SUZ12P1 (SUZ12 pseudogene 1)
- H2AC18 (H2A clustered histone 18)
- WDR76 (WD repeat domain 76)
- FAM222B (family with sequence similarity 222 member B)
- ZBTB44 (zinc finger and BTB domain containing 44)
- PAIP2B (poly(A) binding protein interacting protein 2B)
- RNF125 (ring finger protein 125)
- ZNF668 (zinc finger protein 668)
- GUSBP3 (GUSB pseudogene 3)
- CRYBB2P1 (crystallin beta B2 pseudogene 1)
- RGS20 (regulator of G protein signaling 20)
- TBX19 (T-box transcription factor 19)
- HP1BP3 (heterochromatin protein 1 binding protein 3)
- PSKH1 (protein serine kinase H1)
- CTDP1 (CTD phosphatase 1)
- ERN2 (endoplasmic reticulum to nucleus signaling 2)
- INCENP (inner centromere protein)
- CIDEC (cell death inducing DFFA like effector c)
- OAS3 (2'-5'-oligoadenylate synthetase 3)
- MYF5 (myogenic factor 5)
- UCN (urocortin)
- KRABD4 (KRAB domain containing 4)
- CIC (capicua transcriptional repressor)
- NT5DC3 (5'-nucleotidase domain containing 3)
